# AE-02-OC25_1uM

Organism: Homo sapiens
Source: Harmonizome dataset NIBR DRUG-seq U2OS MoA Box Gene Expression Profiles
Set type: drug perturbation
Association: gene-drug perturbation associations by differential expression of gene following drug perturbation
Measurement: gene expression by RNA-seq

Dose=1uM, Caffeic Acid Phenethyl Ester (Novartis, 5281787)

Increased expression (8):
VIM, RPS8, RPL7A, PGK1, RPL12, RPL5, RPL3, LDHA

Decreased expression (23):
NOC4L PRPF8 SNRPB TAGLN TUBB EIF5AL1 RPS15 SLC3A2 PLEC LGALS3BP CCT7 FUS AP2M1 TIMM17B NTMT1 LMNA PTOV1 NDUFA9 TGFB1I1 GALE CALR POLR2E GSDMD

Link: https://pubchem.ncbi.nlm.nih.gov/compound/5281787
